Organism: Mus musculus
Source: Enrichr library HDSigDB Mouse 2021
Set type: gene signatures collected for Huntington's disease research
Resource: https://www.hdinhd.org/

Genes (128):
Rad51c, Irf2bp2, Hoga1, Bmpr2, Sack1d, Atxn7l1, Zfand5, Sort1, Snx22, Kcnn3, Rtn1, Adora2a, Fut8, Prex2, Sync, Tlnrd1, Fzd5, Cxcl14, Lmo1, Mir181c, Srgap3, Bahd1, Rasd1, Dgat2, Sez6l,
Trim67, Ctxn1, Arhgap12, Hes1, Atp2b4, Ano6, Hey1, Clcn5, Dglucy, Pde10a, Dop1b, Hacd3, Nrbp2, Tex2, Hspa4l, Ddc, Fads3, Edem1, Zdhhc23, Meis1, Rexo5, Lix1, Slc25a22, Nf2, Sesn3,
Kdm4b, Mest, Ddhd1, Fam171a1, Pla2g15, Arhgap44, Bok, Polr3b, Ppp1r3f, Dclk1, Dock9, Uxs1, Cnih2, Plxna1, Cpne5, Pla2g12a, Gna12, Stimate, Depp1, Wnk2, Sema4c, Cadm1, Nrp1, Klf10, Sdk2,
Ppard, Cbln1, Gk5, Tanc2, Dhcr24, Baiap2, Exoc6b, Mllt3, Rab11fip3, Amd1, Chst1, Neu1, Kctd6, Dipk2a, Dip2b, Gpr22, Adcyap1r1, Mir501, Rasd2, Wdr1, S100a6, Cebpb, Lrp5, Mfsd2a, Hand2,
Slc7a14, Id2, Dnajb1, Cadps, Agap1, Sgk3, Klhl7, Gpatch2, Slc25a40, Cdon, Araf, Clmn, Kctd16, Avl9, Magi1, Celf3, Hk2, Spns2, Tor4a, Mir218-2, Gadd45g, Cdk19, Adam19, Vash2, Tspan4,
Adarb1, Frrs1, Comp

Gene set: Expression In PC12 Cells With AR10Q Upon Ligand Stimulation GSE50383
Study: GSE50383
